Set: Fluocinolone-Acetonide
Species: Homo sapiens
Database: Enrichr library LINCS L1000 Chem Pert Consensus Sigs
Set type: genes differentially expressed after treatment with a drug or compound
Resource: https://maayanlab.cloud/sigcom-lincs/#/Download

Up-regulated or higher (249):
ABCA3, ABCA8, ABLIM3, ACAA2, ACAT1, ACSL1, ADCY9, ADH1B, ADIRF, AGT, AIMP2, AKR1C2, ANKRD49, ANPEP, AOX1, AQP3, AREG, ASPN, ASS1, ATP1A2, ATP5F1C, BCL6, BHMT2, BIRC3, C1QA,
C1QB, C1R, C1S, C3, CA2, CA4, CAPN1, CAVIN2, CD163, CD36, CD69, CD9, CDC20, CDKN3, CEBPD, CFD, CFLAR, CGRRF1, CHST15, CLEC3B, CLIC5, COA3, COBLL1, COX7A1, CP,
CPM, CRIP1, CRIP2, CRYAB, CRYBG1, CSTA, CXCL13, CYB5A, DBI, DCN, DCTPP1, DDIT4, DDX39A, DDX3Y, DEPP1, DLAT, DMAC2L, DNAJB9, DUSP1, EAF2, EAPP, EFEMP1, EIF1AY, EMP1, EMP2,
FABP4, FAR2, FBLN1, FGB, FGFBP1, FGG, FHL1, FKBP5, FLRT3, FPR1, FSTL3, FXYD1, GADD45B, GINS1, GINS2, GLRX, GLUL, GOLT1B, GPX3, GRB14, HBB, HBD, HIGD1A, HIKESHI, HILPDA,
HMGB3, HOPX, HPGD, IDH3A, IFNGR1, IGFBP6, IL1R2, IMPA2, ITGAE, JADE2, JMJD6, JPT1, KDM5D, KLF9, KRT14, KRT15, KRT5, KRT6A, KRT6B, LACTB2, LPL, LYRM1, LYVE1, MAOA, MCL1,
MCM6, MED21, MFAP5, MME, MMP19, MPC1, MPZL2, MRPL13, MRPL15, MRPL16, MRPL46, MRPS30, MS4A4A, MS4A6A, MT1E, MT1F, MT1G, MT1H, MT1HL1, MT1M, MT1X, MTERF3, NAT1, NDUFAF4, NEDD9,
NFIL3, NFKBIA, NNMT, NOP16, NPY1R, ORM1, PAK1IP1, PCLAF, PCNA, PCOLCE2, PDCD10, PDK4, PDLIM1, PER1, PEX11B, PKP2, PLIN2, PLN, PNO1, POLE2, PPARG, PPL, PPP1R3C, PRKAG2, PROS1,
PSMA6, PTS, RARRES2, RBM3, RBM7, RFC4, RGCC, RGS1, RGS2, RHOB, RPS4Y1, RPS6KA2, S100A14, S100A8, S100A9, S100P, SAMSN1, SAP30, SAR1B, SCEL, SCNN1A, SCRG1, SDC1, SDHD, SELENOT,
SERPINE1, SERPINF1, SERPING1, SIAH2, SIK1, SLA, SLC19A2, SLC31A2, SLN, SLPI, SNAI2, SNRNP25, SPOCK2, SPTSSA, SQOR, SRGN, SSBP2, ST6GAL1, STAB1, STMN2, SYBU, TEFM, TGFBR2, THBS1, TIMM8B,
TIMM9, TIMP3, TIMP4, TMEM100, TMEM126B, TMEM70, TMT1A, TNFRSF1A, TRIAP1, TRIM22, TRIM29, TSC22D3, TXNDC9, TYROBP, UPP1, VAMP8, VSIG4, WTAP, XBP1, ZBED2, ZBTB16, ZFP36, ZFP36L2, ZNF586

Down-regulated or lower (243):
ACSL3 ACTN1 ADAM19 ADAM28 ADD3 ADGRE1 ADGRG1 AGR2 AHCYL1 AHI1 AKR7A2 ALDH1A3 ALDH3B2 AMPD3 ANO1 APOBEC3B APP ARL4C ARNT2 ATF3 ATP2B1 BCL11B BHLHE40 BHLHE41 BTN3A3
CAPN3 CASP10 CBX1 CBX6 CCL2 CCNG1 CD40 CD44 CD81 CD83 CDK5RAP3 CHST1 CLCN3 CLEC2B CLGN COL1A2 COL4A5 COL9A2 COLEC12 CRISP3 CSGALNACT1 CSRP2 CTSL CUL4B CX3CR1
CXADR CXCL1 CXCL3 CXCL8 DDAH1 DDB2 DIAPH2 DLX2 DNAJA3 DNAJB2 DNMBP DRAP1 DST DUOX2 DUSP4 E2F2 EFHD2 EFNB2 EGR1 EGR3 EIF4G3 ENC1 ENO2 ENPP1 EPB41L2
EPHA4 ESR1 FGF13 FKBP4 FOSL1 FUCA1 FZD10 GAD1 GALC GALNT12 GALNT6 GALNT7 GDF15 GDI1 GLG1 GNG12 GOLGA8H GPNMB GPRC5B GREM1 GSDMB GSTP1 HERC5 HES1 HLA-B
HLTF HMG20B HMGA1 IER3 IGF2BP3 IGFBP2 IGFBP3 IKBKE IKZF1 IL11 IL2RG IL6 INPP5F ISYNA1 ITGB3 ITPRID2 JUN KCNJ2 KDM3A KIF14 LAMP2 LCN2 LEF1 LIF LIMCH1
LMO4 LOXL2 LRIG1 LY75 LYN LYPD1 MACF1 MAGEA12 MAGEA3 MAGEA6 MAN2A1 MAP7 MARCKSL1 MATN2 MDK MID1 MLPH MMP1 MMP10 MMP12 MYLIP MYO10 NCALD NET1 NKX3-1
NR4A2 NTRK2 NTS OLFM4 P4HA1 PBX1 PBX3 PCDH9 PDLIM4 PDP1 PFKL PHF1 PIP PLA2G7 PLAT PLAU PLAUR PLK2 PLPP2 PPOX PRAME PRKACB PRKCSH PROM1 PRSS21
PSAP PTN QPCT QPRT RAP1GAP RAPGEF2 RASGRP1 RELB RIPK4 RUBCNL RUNX3 SCGB1D2 SCGB2A1 SCGB2A2 SEMA3A SERINC5 SERPINE2 SERPINI1 SFRP1 SH3BGRL SHTN1 SLC7A11 SMARCA1 SMC1A SORD
SOX4 SOX9 SPG11 SQSTM1 ST13 STAG2 STC1 SV2A SYNJ2 TAL1 TAPBP TBX3 TCF7 TCN1 TENT5A TFF1 TFF3 TGFBI TMEM158 TMSB15A TNC TNFRSF21 TNFSF10 TNIK TPBG
TPP1 TPR TRIB2 TRPM4 TSPAN5 TTC3 TUBA1A TUBB2B TULP4 USP11 USP9X VAT1 VTCN1 WIF1 WLS WNT5A WWOX YES1
